Gene set: Macitentan_NCI-H1792
Species: Homo sapiens
Database: Harmonizome dataset Tahoe Therapeutics Tahoe 100M Perturbation Atlas
Description: Macitentan perturbation in NCI-H1792 cell line (Tahoe Therapeutics)
Set type: drug perturbation
Association: gene-drug perturbation associations by differential expression of gene following drug perturbation
Measurement: gene expression by RNA-seq

Increased expression (100):
- AKAP12 (A-kinase anchoring protein 12)
- RBM39 (RNA binding motif protein 39)
- NAMPT (nicotinamide phosphoribosyltransferase)
- OSMR (oncostatin M receptor)
- VEGFA (vascular endothelial growth factor A)
- SIK3 (SIK family kinase 3)
- GPRC5A (G protein-coupled receptor class C group 5 member A)
- SDK1 (sidekick cell adhesion molecule 1)
- FNDC3B (fibronectin type III domain containing 3B)
- TFPI (tissue factor pathway inhibitor)
- PRELID2 (PRELI domain containing 2)
- FTH1 (ferritin heavy chain 1)
- NPC1 (NPC intracellular cholesterol transporter 1)
- GRB10 (growth factor receptor bound protein 10)
- ADD3 (adducin 3)
- ZEB2 (zinc finger E-box binding homeobox 2)
- SRGAP1 (SLIT-ROBO Rho GTPase activating protein 1)
- RB1CC1 (RB1 inducible coiled-coil 1)
- OGA (O-GlcNAcase)
- SLTM (SAFB like transcription modulator)
- FAM13A (family with sequence similarity 13 member A)
- RAB27B (RAB27B, member RAS oncogene family)
- DSCAM (DS cell adhesion molecule)
- RUNX2 (RUNX family transcription factor 2)
- HIVEP2 (HIVEP zinc finger 2)
- KMT2C (lysine methyltransferase 2C)
- NAV2 (neuron navigator 2)
- FAM20C (FAM20C golgi associated secretory pathway kinase)
- MYC (MYC proto-oncogene, bHLH transcription factor)
- CHD1 (chromodomain helicase DNA binding protein 1)
- KLF7 (KLF transcription factor 7)
- HIVEP3 (HIVEP zinc finger 3)
- GOLGA4 (golgin A4)
- YEATS2 (YEATS domain containing 2)
- KIAA1328 (KIAA1328)
- ITCH (itchy E3 ubiquitin protein ligase)
- PEX13 (peroxisomal biogenesis factor 13)
- TENT5A (terminal nucleotidyltransferase 5A)
- ESCO1 (establishment of sister chromatid cohesion N-acetyltransferase 1)
- MMAB (metabolism of cobalamin associated B)
- ZNRF1 (zinc and ring finger 1)
- EEF1A1 (eukaryotic translation elongation factor 1 alpha 1)
- COG5 (component of oligomeric golgi complex 5)
- RARB (retinoic acid receptor beta)
- NGLY1 (N-glycanase 1)
- OS9 (OS9 endoplasmic reticulum lectin)
- DOCK5 (dedicator of cytokinesis 5)
- PTPRR (protein tyrosine phosphatase receptor type R)
- UBA6 (ubiquitin like modifier activating enzyme 6)
- AKAP9 (A-kinase anchoring protein 9)
- CD55 (CD55 molecule (Cromer blood group))
- FNBP4 (formin binding protein 4)
- MYO1E (myosin IE)
- ADAMTS14 (ADAM metallopeptidase with thrombospondin type 1 motif 14)
- GALNT18 (polypeptide N-acetylgalactosaminyltransferase 18)
- RBMS3 (RNA binding motif single stranded interacting protein 3)
- NF1 (neurofibromin 1)
- MAP3K5 (mitogen-activated protein kinase kinase kinase 5)
- RND3 (Rho family GTPase 3)
- EFNA5 (ephrin A5)
- ETV6 (ETS variant transcription factor 6)
- IGFBP3 (insulin like growth factor binding protein 3)
- TNNC1 (troponin C1, slow skeletal and cardiac type)
- KLF6 (KLF transcription factor 6)
- PDE8A (phosphodiesterase 8A)
- CAMK2D (calcium/calmodulin dependent protein kinase II delta)
- PNN (pinin, desmosome associated protein)
- HIF1A (hypoxia inducible factor 1 subunit alpha)
- GPR107 (G protein-coupled receptor 107)
- RSRC2 (arginine and serine rich coiled-coil 2)
- SBF2 (SET binding factor 2)
- GORASP2 (golgi reassembly stacking protein 2)
- EXOC6B (exocyst complex component 6B)
- COPA (coat protein complex I subunit alpha)
- TMED2 (transmembrane p24 trafficking protein 2)
- CABIN1 (calcineurin binding protein 1)
- ATXN1 (ataxin 1)
- ZFC3H1 (zinc finger C3H1-type containing)
- FHIP1A (FHF complex subunit HOOK interacting protein 1A)
- ANO6 (anoctamin 6)
- MAGI3 (membrane associated guanylate kinase, WW and PDZ domain containing 3)
- AOPEP (aminopeptidase O (putative))
- AGFG1 (ArfGAP with FG repeats 1)
- GMDS (GDP-mannose 4,6-dehydratase)
- GLIPR1 (GLI pathogenesis related 1)
- TRIO (trio Rho guanine nucleotide exchange factor)
- MDM2 (MDM2 proto-oncogene)
- LHFPL2 (LHFPL tetraspan subfamily member 2)
- SAMD4A (sterile alpha motif domain containing 4A)
- BTAF1 (B-TFIID TATA-box binding protein associated factor 1)
- VMP1 (vacuole membrane protein 1)
- TAS2R14 (taste 2 receptor member 14)
- SLC44A1 (solute carrier family 44 member 1)
- SKAP2 (src kinase associated phosphoprotein 2)
- GLIS3 (GLIS family zinc finger 3)
- TMED5 (transmembrane p24 trafficking protein 5)
- TTC28 (tetratricopeptide repeat domain 28)
- CCNL1 (cyclin L1)
- DYNC2H1 (dynein cytoplasmic 2 heavy chain 1)
- TP53BP1 (tumor protein p53 binding protein 1)

Decreased expression (100):
- GAPDH (glyceraldehyde-3-phosphate dehydrogenase)
- TMSB10 (thymosin beta 10)
- VIM (vimentin)
- PCBP2 (poly(rC) binding protein 2)
- HSPA5 (heat shock protein family A (Hsp70) member 5)
- UBC (ubiquitin C)
- FTL (ferritin light chain)
- ENO1 (enolase 1)
- MT2A (metallothionein 2A)
- CD44 (CD44 molecule (IN blood group))
- AHNAK (AHNAK nucleoprotein)
- LOX (lysyl oxidase)
- IER3 (immediate early response 3)
- PTMA (prothymosin alpha)
- RPS19 (ribosomal protein S19)
- CDH13 (cadherin 13)
- RPL23 (ribosomal protein L23)
- RPLP1 (ribosomal protein lateral stalk subunit P1)
- CAMK1D (calcium/calmodulin dependent protein kinase ID)
- SOD2 (superoxide dismutase 2)
- PKM (pyruvate kinase M1/2)
- BASP1 (brain abundant membrane attached signal protein 1)
- NAP1L1 (nucleosome assembly protein 1 like 1)
- RPLP2 (ribosomal protein lateral stalk subunit P2)
- SYT1 (synaptotagmin 1)
- PDE4D (phosphodiesterase 4D)
- RPS29 (ribosomal protein S29)
- CANX (calnexin)
- RPL28 (ribosomal protein L28)
- RPL31 (ribosomal protein L31)
- FN1 (fibronectin 1)
- CXCL8 (C-X-C motif chemokine ligand 8)
- RPL19 (ribosomal protein L19)
- TM4SF1 (transmembrane 4 L six family member 1)
- RPL12 (ribosomal protein L12)
- CALR (calreticulin)
- B2M (beta-2-microglobulin)
- HSP90B1 (heat shock protein 90 beta family member 1)
- ITPR1 (inositol 1,4,5-trisphosphate receptor type 1)
- RPS25 (ribosomal protein S25)
- RPS24 (ribosomal protein S24)
- RPL37A (ribosomal protein L37a)
- LOC112694756 (uncharaterized LOC112694756)
- PLOD2 (procollagen-lysine,2-oxoglutarate 5-dioxygenase 2)
- RPS8 (ribosomal protein S8)
- ITGA2 (integrin subunit alpha 2)
- RPS12 (ribosomal protein S12)
- RPS23 (ribosomal protein S23)
- ASPH (aspartate beta-hydroxylase)
- RPS16 (ribosomal protein S16)
- RPLP0 (ribosomal protein lateral stalk subunit P0)
- RPS27A (ribosomal protein S27a)
- RPS5 (ribosomal protein S5)
- PGK1 (phosphoglycerate kinase 1)
- GNAS (GNAS complex locus)
- RPL34 (ribosomal protein L34)
- RPS11 (ribosomal protein S11)
- TMSB4X (thymosin beta 4 X-linked)
- MYO10 (myosin X)
- MAGI2 (membrane associated guanylate kinase, WW and PDZ domain containing 2)
- RPL36 (ribosomal protein L36)
- ANTXR2 (ANTXR cell adhesion molecule 2)
- DPYD (dihydropyrimidine dehydrogenase)
- P4HB (prolyl 4-hydroxylase subunit beta)
- RPL37 (ribosomal protein L37)
- ERRFI1 (ERBB receptor feedback inhibitor 1)
- NRG1 (neuregulin 1)
- PDIA4 (protein disulfide isomerase family A member 4)
- TBC1D8 (TBC1 domain family member 8)
- PRKCA (protein kinase C alpha)
- USP34 (ubiquitin specific peptidase 34)
- MAML3 (mastermind like transcriptional coactivator 3)
- GRIK5 (glutamate ionotropic receptor kainate type subunit 5)
- SCD (stearoyl-CoA desaturase)
- RPL35A (ribosomal protein L35a)
- EGFR (epidermal growth factor receptor)
- ANGPTL4 (angiopoietin like 4)
- CACNA2D1 (calcium voltage-gated channel auxiliary subunit alpha2delta 1)
- RPS13 (ribosomal protein S13)
- POTEF (POTE ankyrin domain family member F)
- PSD3 (pleckstrin and Sec7 domain containing 3)
- MTSS1 (MTSS I-BAR domain containing 1)
- TIMP1 (TIMP metallopeptidase inhibitor 1)
- ABCA1 (ATP binding cassette subfamily A member 1)
- TOP1 (DNA topoisomerase I)
- PARD3 (par-3 family cell polarity regulator)
- EIF1 (eukaryotic translation initiation factor 1)
- RPL18 (ribosomal protein L18)
- RPS6 (ribosomal protein S6)
- RPL32 (ribosomal protein L32)
- IFI6 (interferon alpha inducible protein 6)
- PABPC1 (poly(A) binding protein cytoplasmic 1)
- EHBP1 (EH domain binding protein 1)
- S100A6 (S100 calcium binding protein A6)
- FUT8 (fucosyltransferase 8)
- PRG2 (proteoglycan 2, pro eosinophil major basic protein)
- TXNRD1 (thioredoxin reductase 1)
- RPL5 (ribosomal protein L5)
- S100A10 (S100 calcium binding protein A10)
- RPS21 (ribosomal protein S21)
